Gene set: Cytarabine (hydrochloride)_H4
Species: Homo sapiens
Database: Harmonizome dataset Tahoe Therapeutics Tahoe 100M Perturbation Atlas
Description: Cytarabine (hydrochloride) perturbation in H4 cell line (Tahoe Therapeutics)
Set type: drug perturbation
Association: gene-drug perturbation associations by differential expression of gene following drug perturbation
Measurement: gene expression by RNA-seq

Increased expression (100):
- MDM2 (MDM2 proto-oncogene)
- CXCL8 (C-X-C motif chemokine ligand 8)
- HSPA5 (heat shock protein family A (Hsp70) member 5)
- GBE1 (1,4-alpha-glucan branching enzyme 1)
- GDF15 (growth differentiation factor 15)
- FAM13A (family with sequence similarity 13 member A)
- KCNMA1 (potassium calcium-activated channel subfamily M alpha 1)
- CADM1 (cell adhesion molecule 1)
- TRIO (trio Rho guanine nucleotide exchange factor)
- SDK1 (sidekick cell adhesion molecule 1)
- STK17A (serine/threonine kinase 17a)
- HSP90AB1 (heat shock protein 90 alpha family class B member 1)
- NAV2 (neuron navigator 2)
- ZNF292 (zinc finger protein 292)
- TNFRSF10B (TNF receptor superfamily member 10b)
- OSBPL3 (oxysterol binding protein like 3)
- OGA (O-GlcNAcase)
- PLOD2 (procollagen-lysine,2-oxoglutarate 5-dioxygenase 2)
- TRA2A (transformer 2 alpha homolog)
- ABCA1 (ATP binding cassette subfamily A member 1)
- CTNNA1 (catenin alpha 1)
- HSP90AA1 (heat shock protein 90 alpha family class A member 1)
- ANLN (anillin, actin binding protein)
- ENO1 (enolase 1)
- NAMPT (nicotinamide phosphoribosyltransferase)
- GLS2 (glutaminase 2)
- MXI1 (MAX interactor 1, dimerization protein)
- KMT2E (lysine methyltransferase 2E (inactive))
- UBE2O (ubiquitin conjugating enzyme E2 O)
- TRIM22 (tripartite motif containing 22)
- TNS3 (tensin 3)
- APP (amyloid beta precursor protein)
- PDE4D (phosphodiesterase 4D)
- NPM1 (nucleophosmin 1)
- CANX (calnexin)
- HNRNPA1 (heterogeneous nuclear ribonucleoprotein A1)
- FAT1 (FAT atypical cadherin 1)
- HELZ (helicase with zinc finger)
- HIBADH (3-hydroxyisobutyrate dehydrogenase)
- PHF21A (PHD finger protein 21A)
- HNRNPU (heterogeneous nuclear ribonucleoprotein U)
- CD44 (CD44 molecule (IN blood group))
- MYCBP2 (MYC binding protein 2)
- CEMIP (cell migration inducing hyaluronidase 1)
- KDM3A (lysine demethylase 3A)
- HYCC1 (hyccin PI4KA lipid kinase complex subunit 1)
- CD109 (CD109 molecule)
- HOOK2 (hook microtubule tethering protein 2)
- USP3 (ubiquitin specific peptidase 3)
- PTCHD4 (patched domain containing 4)
- JARID2 (jumonji and AT-rich interaction domain containing 2)
- EGFR (epidermal growth factor receptor)
- HIF1A (hypoxia inducible factor 1 subunit alpha)
- ADAM9 (ADAM metallopeptidase domain 9)
- CDPF1 (cysteine rich DPF motif domain containing 1)
- MAP2K1 (mitogen-activated protein kinase kinase 1)
- NFE2L1 (NFE2 like bZIP transcription factor 1)
- PARP14 (poly(ADP-ribose) polymerase family member 14)
- DYNC1H1 (dynein cytoplasmic 1 heavy chain 1)
- GPHN (gephyrin)
- UBR4 (ubiquitin protein ligase E3 component n-recognin 4)
- HERC3 (HECT and RLD domain containing E3 ubiquitin protein ligase 3)
- MARCHF6 (membrane associated ring-CH-type finger 6)
- ENKUR (enkurin, TRPC channel interacting protein)
- ZMAT3 (zinc finger matrin-type 3)
- FNDC3B (fibronectin type III domain containing 3B)
- RLF (RLF zinc finger)
- RNF213 (ring finger protein 213)
- MEF2A (myocyte enhancer factor 2A)
- UBR5 (ubiquitin protein ligase E3 component n-recognin 5)
- EEF1A1 (eukaryotic translation elongation factor 1 alpha 1)
- NCKAP1 (NCK associated protein 1)
- ANXA5 (annexin A5)
- TRPM7 (transient receptor potential cation channel subfamily M member 7)
- CAMTA1 (calmodulin binding transcription activator 1)
- RUNX1 (RUNX family transcription factor 1)
- ARRDC3 (arrestin domain containing 3)
- HSD17B12 (hydroxysteroid 17-beta dehydrogenase 12)
- MYLK (myosin light chain kinase)
- SHB (SH2 domain containing adaptor protein B)
- RERE (arginine-glutamic acid dipeptide repeats)
- NLGN1 (neuroligin 1)
- GALNT18 (polypeptide N-acetylgalactosaminyltransferase 18)
- TIMP3 (TIMP metallopeptidase inhibitor 3)
- INHBA (inhibin subunit beta A)
- TNIP1 (TNFAIP3 interacting protein 1)
- E2F7 (E2F transcription factor 7)
- SMAD3 (SMAD family member 3)
- CTNNB1 (catenin beta 1)
- CCDC14 (coiled-coil domain containing 14)
- RIOK3 (RIO kinase 3)
- HSPD1 (heat shock protein family D (Hsp60) member 1)
- THBS1 (thrombospondin 1)
- KCTD16 (potassium channel tetramerization domain containing 16)
- MMP12 (matrix metallopeptidase 12)
- WDR41 (WD repeat domain 41)
- UGCG (UDP-glucose ceramide glucosyltransferase)
- ZC3H12C (zinc finger CCCH-type containing 12C)
- MAP3K2 (mitogen-activated protein kinase kinase kinase 2)
- NEK7 (NIMA related kinase 7)

Decreased expression (100):
GAPDH, MT2A, IGFBP3, NALF1, TMSB10, VIM, EXT1, FTL, HSP90B1, SEMA3A, IGFBP5, PDLIM5, EGR1, TPM4, ZCCHC7, OSMR, SBF2, RPS6, ARIH1, KYNU, PHF14, AKAP9, BRIP1, ASPH, VCL,
PPIP5K2, RABGEF1, SLC7A11, LOX, AKAP12, MT1X, KDELR2, B2M, VMP1, COL6A3, COPA, TTC17, GNB1, GOLGB1, ATM, RPL28, FBXO11, TFPI, ZSWIM6, RPL35A, PRSS23, SEMA5A, WWTR1, P4HB, MORF4L2,
SLC38A2, ZNF432, CLMP, NABP1, PHLDA1, BBS9, SCFD2, GPATCH2L, RPLP2, TMED3, AHRR, ACTN1, HM13, TPT1, CREB5, TGFBI, IFIT2, IGF2, CALR, MYADM, CARS1, BPTF, HERC4, SON, OXR1,
GOSR2, KHDRBS1, MON2, RPLP1, SPARC, NPC1, EIF1, RPL9, N4BP2L2, STC1, ZC3HAV1, GOLGA4, MCL1, RPS13, TAS2R14, PRH1, GFPT1, MAP3K20, ATRX, SRRM2, COG5, ANKRD28, ARHGAP24, RPL27A, MYO9A
